Organism: Mus musculus (genes given as human orthologs)
Source: Harmonizome dataset RummaGEO Drug Perturbation Signatures
Set type: drug perturbation
Association: gene-drug perturbation associations by differential expression of gene following drug perturbation
Measurement: gene expression by RNA-seq

Increased expression (4):
GLCCI1, GRIP2, NCBP1, SCAND1

Decreased expression (3):
FSBP, OPA3, GADD45A

Set: GSE180951_7_v_4_bleomycin_mouse
cd19+ b cells addl70 3 21d time day21 disease model status control vs cd19+ b cells adtgfãx9f 14d adtgfbeta time day14 disease model status fibrosis activated (RummaGEO, )
Study: GSE180951
Link: https://rummageo.com/term-search?q=GSE180951
